Organism: Homo sapiens
Source: CM4AI KOLF21J CRISPRi Gene Perturbation Atlas, Harmonizome

Up-regulated genes (227):
MCM3, PRTN3, GOLGA1, CNGB1, CIMIP5, TM4SF19, GRK2, MRC1, HAMP, SEPHS2, IRF8, TMPRSS12, TLE5, C3AR1, ANXA8, USP19, SLC22A8, UGT1A1, PNMA8B, NRG1, ABCB1, CACNA2D4, SIX3, C2CD4A, TOMM7,
AIFM3, GDF6, AXIN1, VN1R1, CLDN5, KLK6, S100A1, TBPL2, COL7A1, FHL1, FEZF2, CTSW, GSTT2, PABPC1L2A, TMEM260, CHSY1, SLC26A4, ZNF239, LMOD2, ZNF541, APOBEC3A, BCAS1, PTPN7, DKK2, RAB41,
PRDM16, TNFRSF18, C11orf42, GLB1L, SMIM43, PAQR6, LOC122526780, SLC14A1, SLC12A3, KLHDC2, P2RX3, ZNF512B, UROC1, SPMIP11, OCSTAMP, MON2, FGL2, LRRC34, PCDHB4, CYP2J2, BCO1, TNFRSF6B, A3GALT2, SH2D6, KLK11,
CIMIP2C, CRYGA, EIF5AL1, EXOC3L1, BTBD18, ITIH2, LOC107986837, CNOT2, LRRTM1, THEMIS, FXYD2, MC5R, FSCN3, NUDT5, NAT2, PRSS55, S100B, TNFSF10, WNT8B, GABRB2, KCTD11, HTR6, NXF1, RASAL1, PEX11G,
MR1, GAD2, LTB4R, SPATA31H1, PDCD1LG2, AMDHD1, CSF1, SCN2B, CDH22, ASCL3, IRX2, AGPAT3, MYADML2, IGFL2, DEFB107B, MDFIC2, PLEKHM3, MAP3K7CL, DPF3, SLC15A1, ATP10B, PCDHGB3, KATNB1, ITPR3, CCDC85C,
TMEM270, HAUS2, SLC37A2, DKKL1, RBM8A, TRPV4, SMDT1, GIP, PNMA6F, GPR83, CAMK1G, CCDC178, C7orf25, ZNF560, ZNF302, NHLRC4, OR7D2, PHF1, OR10AG1, FCRLB, PTGER4, TMEM9, PROZ, COL9A2, SMLR1,
TMPRSS7, MTERF2, PRDM12, PRSS51, HES4, CYP2E1, ACAN, IRF5, TNMD, ARMCX5-GPRASP2, LMBRD1, LORICRIN, SGK2, GTF2I, KCNN2, MMP15, SYCE3, ACRBP, LAMTOR4, FBXO4, ZC3H11D, TMPRSS11F, RUVBL1, ASB4, MAGEL2,
GNMT, IRF4, CARD18, ALK, RIPK4, MAPDA, ARHGAP36, BTNL2, ZMYM2, RASL10A, CYP2C19, CLUL1, WNT3A, UQCRHL, SLC25A34, LY6G5B, NRGN, TCF21, NPM2, ARPC2, TSTD1, H2BW2, ALB, SLC26A7, SCIN,
PAG1, KIF12, TRHR, APH1A, TG, JAK2, GPR149, ADIRF, NLRP14, CACNG1, CDC25C, UTS2R, NHLH1, BCAP29, AGFG2, CFAP157, TMIGD2, TMEM256, AXDND1, ORM2, UCP1, FOXC2, SERTM1, VAV1, TEX53,
SLC22A14, TRPM5

Silenced gene: ATG101
